Organism: Homo sapiens
Source: Harmonizome dataset Tahoe Therapeutics Tahoe 100M Perturbation Atlas
Set type: drug perturbation
Association: gene-drug perturbation associations by differential expression of gene following drug perturbation
Measurement: gene expression by RNA-seq

Increased expression (100):
- SCD (stearoyl-CoA desaturase)
- HSP90AA1 (heat shock protein 90 alpha family class A member 1)
- PDE4D (phosphodiesterase 4D)
- HSP90AB1 (heat shock protein 90 alpha family class B member 1)
- HMGA2 (high mobility group AT-hook 2)
- YAP1 (Yes1 associated transcriptional regulator)
- RRM2 (ribonucleotide reductase regulatory subunit M2)
- HIVEP2 (HIVEP zinc finger 2)
- PPP6R3 (protein phosphatase 6 regulatory subunit 3)
- VIM (vimentin)
- INTS6 (integrator complex subunit 6)
- ZSWIM6 (zinc finger SWIM-type containing 6)
- DENND5A (DENN domain containing 5A)
- ADIPOR2 (adiponectin receptor 2)
- HNRNPA1 (heterogeneous nuclear ribonucleoprotein A1)
- HNRNPH1 (heterogeneous nuclear ribonucleoprotein H1)
- SPTBN1 (spectrin beta, non-erythrocytic 1)
- TMSB10 (thymosin beta 10)
- TBL1XR1 (TBL1X/Y related 1)
- FLNA (filamin A)
- HSPA8 (heat shock protein family A (Hsp70) member 8)
- WWOX (WW domain containing oxidoreductase)
- TPI1 (triosephosphate isomerase 1)
- DDX5 (DEAD-box helicase 5)
- MYH9 (myosin heavy chain 9)
- SEMA3C (semaphorin 3C)
- LRMDA (leucine rich melanocyte differentiation associated)
- RCOR1 (REST corepressor 1)
- TPT1 (tumor protein, translationally-controlled 1)
- RAB7A (RAB7A, member RAS oncogene family)
- UBR4 (ubiquitin protein ligase E3 component n-recognin 4)
- HOMER1 (homer scaffold protein 1)
- YBX3 (Y-box binding protein 3)
- HNRNPA2B1 (heterogeneous nuclear ribonucleoprotein A2/B1)
- RBM19 (RNA binding motif protein 19)
- TRA2B (transformer 2 beta homolog)
- ANKS1B (ankyrin repeat and sterile alpha motif domain containing 1B)
- CRIM1 (cysteine rich transmembrane BMP regulator 1)
- HERC4 (HECT and RLD domain containing E3 ubiquitin protein ligase 4)
- BRD2 (bromodomain containing 2)
- CTNNA1 (catenin alpha 1)
- AHRR (aryl hydrocarbon receptor repressor)
- FADS2 (fatty acid desaturase 2)
- TNRC18 (trinucleotide repeat containing 18)
- STIP1 (stress induced phosphoprotein 1)
- DYNC1H1 (dynein cytoplasmic 1 heavy chain 1)
- ZFAND3 (zinc finger AN1-type containing 3)
- RTN4 (reticulon 4)
- GSK3B (glycogen synthase kinase 3 beta)
- SPTAN1 (spectrin alpha, non-erythrocytic 1)
- DIAPH1 (diaphanous related formin 1)
- NRXN3 (neurexin 3)
- SFPQ (splicing factor proline and glutamine rich)
- NUMA1 (nuclear mitotic apparatus protein 1)
- NPM1 (nucleophosmin 1)
- LPP (LIM domain containing preferred translocation partner in lipoma)
- NFE2L1 (NFE2 like bZIP transcription factor 1)
- ARIH1 (ariadne RBR E3 ubiquitin protein ligase 1)
- EIF4A1 (eukaryotic translation initiation factor 4A1)
- ARID1B (AT-rich interaction domain 1B)
- HNRNPU (heterogeneous nuclear ribonucleoprotein U)
- HDAC9 (histone deacetylase 9)
- DOCK1 (dedicator of cytokinesis 1)
- ASXL2 (ASXL transcriptional regulator 2)
- DNAJA1 (DnaJ heat shock protein family (Hsp40) member A1)
- CAPZB (capping actin protein of muscle Z-line subunit beta)
- LGALS12 (galectin 12)
- NAALADL2 (N-acetylated alpha-linked acidic dipeptidase like 2)
- GNB1 (G protein subunit beta 1)
- HUWE1 (HECT, UBA and WWE domain containing E3 ubiquitin protein ligase 1)
- ANKRD11 (ankyrin repeat domain 11)
- AUTS2 (activator of transcription and developmental regulator AUTS2)
- PSMD2 (proteasome 26S subunit ubiquitin receptor, non-ATPase 2)
- RPS4X (ribosomal protein S4 X-linked)
- MYL6 (myosin light chain 6)
- DNAJC5 (DnaJ heat shock protein family (Hsp40) member C5)
- CMIP (c-Maf inducing protein)
- ANKRD17 (ankyrin repeat domain 17)
- MARCHF4 (membrane associated ring-CH-type finger 4)
- RSU1 (Ras suppressor protein 1)
- RPS9 (ribosomal protein S9)
- ZNF638 (zinc finger protein 638)
- POLA1 (DNA polymerase alpha 1, catalytic subunit)
- DDX3X (DEAD-box helicase 3 X-linked)
- APLP2 (amyloid beta precursor like protein 2)
- TRAPPC9 (trafficking protein particle complex subunit 9)
- CPNE1 (copine 1)
- PIK3R3 (phosphoinositide-3-kinase regulatory subunit 3)
- MCF2L (MCF.2 cell line derived transforming sequence like)
- DCAF8 (DDB1 and CUL4 associated factor 8)
- FNDC3B (fibronectin type III domain containing 3B)
- RPS12 (ribosomal protein S12)
- EZH2 (enhancer of zeste 2 polycomb repressive complex 2 subunit)
- SKI (SKI proto-oncogene)
- H1-5 (H1.5 linker histone, cluster member)
- SERTAD2 (SERTA domain containing 2)
- GSE1 (Gse1 coiled-coil protein)
- LARP4B (La ribonucleoprotein 4B)
- KDM4B (lysine demethylase 4B)
- ITGB1 (integrin subunit beta 1)

Decreased expression (100):
SEMA3A, GAPDH, MMP12, EHBP1, SMURF2, NR5A2, SYT1, ANKRD12, ANXA1, DPYD, ALDH1A1, ZNF804A, TMEM41B, SLC2A3, RASAL2, TMEM123, ERBB4, BIRC6, SRGAP1, ITGBL1, CLDN1, CARD16, ADGRG6, ZBTB20, NLGN1,
KIF5B, BCHE, PRR11, SLC38A2, HSPB1, NF1, ANKRD28, TOP2A, TM4SF1, DLC1, LRRTM4, HSP90B1, SLC38A1, MGAT4C, ATP5F1B, STARD4, S100A6, AHNAK, VMP1, KIF18B, LRBA, WDR43, SERPINB2, SBF2, CENPF,
RAP1GDS1, ECT2, PARD3, KPNB1, PPP2R2A, ARL6IP1, THOC2, AREG, CDK17, MKI67, NAV3, CENPE, TSPAN5, MAP4, YES1, WDR45B, ZNF292, PLEKHA5, EGLN1, P4HA1, TAS2R14, MDM2, RPL36A, BPTF, KCNQ5,
RERE, LARP1, H1-0, ZFP64, PRR16, PIK3C2A, FSTL5, PIK3CA, RAB1A, ROCK1, NDUFV2, BCAS3, UBE2E2, CXADR, PDIA3, CELF2, TWSG1, GNAI1, RPS6, NHSL1, HSPA5, CUBN, HLTF, SMCHD1, SNCA

Gene set: Olanzapine_A-427
Olanzapine perturbation in A-427 cell line (Tahoe Therapeutics)
